Organism: Homo sapiens
Source: Enrichr library LINCS L1000 Chem Pert
Set type: genes differentially expressed after treatment with a drug or compound
Resource: https://clue.io/

Up-regulated or higher (93):
- A2M (alpha-2-macroglobulin)
- AAMDC (adipogenesis associated Mth938 domain containing)
- ABHD6 (abhydrolase domain containing 6, acylglycerol lipase)
- ACTA1 (actin alpha 1, skeletal muscle)
- ACTG2 (actin gamma 2, smooth muscle)
- AGT (angiotensinogen)
- ALCAM (activated leukocyte cell adhesion molecule)
- ALDOC (aldolase, fructose-bisphosphate C)
- APOC1 (apolipoprotein C1)
- APOE (apolipoprotein E)
- AQP3 (aquaporin 3 (Gill blood group))
- ASS1 (argininosuccinate synthase 1)
- BEX4 (brain expressed X-linked 4)
- C3 (complement C3)
- CCL5 (C-C motif chemokine ligand 5)
- CCNG1 (cyclin G1)
- CEACAM5 (CEA cell adhesion molecule 5)
- CEACAM6 (CEA cell adhesion molecule 6)
- CES1 (carboxylesterase 1)
- CFB (complement factor B)
- CLEC2B (C-type lectin domain family 2 member B)
- CP (ceruloplasmin)
- CPD (carboxypeptidase D)
- CPVL (carboxypeptidase vitellogenic like)
- CXCL8 (C-X-C motif chemokine ligand 8)
- CYP4B1 (cytochrome P450 family 4 subfamily B member 1)
- CYP51A1 (cytochrome P450 family 51 subfamily A member 1)
- DES (desmin)
- DHCR24 (24-dehydrocholesterol reductase)
- DHCR7 (7-dehydrocholesterol reductase)
- DPP4 (dipeptidyl peptidase 4)
- FADS1 (fatty acid desaturase 1)
- FADS2 (fatty acid desaturase 2)
- FDFT1 (farnesyl-diphosphate farnesyltransferase 1)
- FGG (fibrinogen gamma chain)
- FOXO4 (forkhead box O4)
- FRZB (frizzled related protein)
- FZD1 (frizzled class receptor 1)
- GNA15 (G protein subunit alpha 15)
- GPNMB (glycoprotein nmb)
- GSTA1 (glutathione S-transferase alpha 1)
- GSTA4 (glutathione S-transferase alpha 4)
- HERC6 (HECT and RLD domain containing E3 ubiquitin protein ligase family member 6)
- HMGCR (3-hydroxy-3-methylglutaryl-CoA reductase)
- HMGCS1 (3-hydroxy-3-methylglutaryl-CoA synthase 1)
- IDI1 (isopentenyl-diphosphate delta isomerase 1)
- IFI27 (interferon alpha inducible protein 27)
- IFIT1 (interferon induced protein with tetratricopeptide repeats 1)
- IFITM2 (interferon induced transmembrane protein 2)
- IFITM3 (interferon induced transmembrane protein 3)
- IRF9 (interferon regulatory factor 9)
- ITGB2 (integrin subunit beta 2)
- KCTD14 (potassium channel tetramerization domain containing 14)
- KLHL24 (kelch like family member 24)
- LAMP2 (lysosome associated membrane protein 2)
- LAPTM4B (lysosomal protein transmembrane 4 beta)
- LCP2 (lymphocyte cytosolic protein 2)
- LPAR6 (lysophosphatidic acid receptor 6)
- LYZ (lysozyme)
- ME1 (malic enzyme 1)
- MS4A4A (membrane spanning 4-domains A4A)
- MSMO1 (methylsterol monooxygenase 1)
- MTSS1 (MTSS I-BAR domain containing 1)
- MXRA7 (matrix remodeling associated 7)
- MYLK (myosin light chain kinase)
- NEU1 (neuraminidase 1)
- NTS (neurotensin)
- PAK1 (p21 (RAC1) activated kinase 1)
- PEG3 (paternally expressed 3)
- PLEKHB1 (pleckstrin homology domain containing B1)
- PLN (phospholamban)
- PLPP1 (phospholipid phosphatase 1)
- PLXNC1 (plexin C1)
- PROS1 (protein S)
- QPRT (quinolinate phosphoribosyltransferase)
- RGS1 (regulator of G protein signaling 1)
- S100A8 (S100 calcium binding protein A8)
- SAT1 (spermidine/spermine N1-acetyltransferase 1)
- SCD (stearoyl-CoA desaturase)
- SCGB2A2 (secretoglobin family 2A member 2)
- SERPINF1 (serpin family F member 1)
- SLC1A1 (solute carrier family 1 member 1)
- SMPDL3A (sphingomyelin phosphodiesterase acid like 3A)
- SPON2 (spondin 2)
- SQLE (squalene epoxidase)
- STEAP1 (STEAP family member 1)
- STK10 (serine/threonine kinase 10)
- TMEM135 (transmembrane protein 135)
- TPM2 (tropomyosin 2)
- TPP1 (tripeptidyl peptidase 1)
- TXNIP (thioredoxin interacting protein)
- VLDLR (very low density lipoprotein receptor)
- ZNF91 (zinc finger protein 91)

Down-regulated or lower (44):
ANP32A, CCNA2, CDC25A, CDC6, CDCA4, CDCA8, CKS1B, COL5A1, DDX10, EFEMP1, EPHB2, FABP5, FGFR3, FOSL1, GPRC5A, HOXB7, ID1, ID3, IGFBP2, IGFBP3, IGHD, IGKV1-5, JCHAIN, JUN, KLF4,
LHX2, LPL, MCM3, MELK, MS4A1, MYBL1, PLK1, PRKD3, RGS13, RRM2, SLC2A1, SOX9, SRM, TIAM1, TPD52L2, TUBA4A, TUBB2B, USP1, USP6NL

Gene list: LJP006 HCC515 24H-nintedanib-10
